Organism: Homo sapiens
Source: Enrichr library LINCS L1000 Chem Pert
Set type: genes differentially expressed after treatment with a drug or compound
Resource: https://clue.io/

Up-regulated or higher (137):
ABCA5 ABCA6 ABCF2 ACOX3 ACTG1 ADCYAP1 ADH5 ADM ADRA2A AK2 AKR1B1 ALG8 AMACR AMDHD2 ANKRA2 ANKRD17 ANP32A AP2S1 APEH APOE APOOL AQP1 ARHGAP33 ARHGAP35 ARID1A
ASIC2 ASRGL1 ATG9A ATP1A1 ATP2B1 BAP1 BCKDK BCL10 BCL6 C11orf71 C1QA C5 CA4 CACNG4 CACNG5 CAP2 CAPN10 CARMIL1 CAV2 CBLL1 CCDC59 CCHCR1 CCL18 CCL25 CCR9
CD244 CD33 CDH3 CDH4 CEP76 CGA CHRNA3 CLDN7 COL8A2 COPZ2 CPED1 CRBN CREB3L1 CROCC CYP51A1 DCAF10 DCTD DDIT4 DNAI2 DRD2 DUSP5 DYNC2LI1 EIF1AX EN1 EPOR
FAIM FBXL12 FBXO9 FERRY3 FGF5 FOXRED2 GEMIN4 GJD2 GLP2R GNL2 GPR137B GPR22 GULP1 HAS1 HDAC6 HDGFL3 HEBP1 HEMK1 HGD HLF HLTF HNF4G HOMER2 HSD17B11 IL6ST
ITGA7 JPT2 JUN KIF2C KIF5C LSM14A MAIP1 MNAT1 MPC2 MVB12B NABP1 NALF1 NOS3 NOTCH1 NPC1 NPRL3 P4HTM PCLAF PKP3 PRCP PTMA R3HDM4 REEP5 SH3BP5 SLC14A2
SLC5A6 SNCA SNHG32 SYK TAF4 TCERG1 TJP1 TLCD3A TM4SF1 TRIM13 UBE2C UTP14A

Down-regulated or lower (111):
B3GALT1, CASK, GTF2E2, DAXX, NGRN, AGER, CD84, GABRR2, PPWD1, SATB1, DAB1, GALE, DMPK, PRR5, ID4, DNAJB6, AHCYL2, ECPAS, NPM1, CHN2, AKR7A3, STAT3, AICDA, FERMT2, ELK4,
GFI1B, MELK, KIAA0319L, MAPKAPK2, ABCD1, ACOT7, GTF2E1, DNPH1, ICMT, TOX4, AOAH, CDKN1C, TIMELESS, CNNM3, ACHE, ACAA1, GDF3, HSPH1, HROB, CHL1, ADAR, DRD2, CACNA1I, DECR2, NRAS,
PRUNE1, ANGEL2, EGFR, CNN3, DDX19A, QTMAN, ZSCAN12, CDC16, BRCA2, VCL, PIK3R4, ATP5MJ, CHD3, DCAF16, DAP, KAT7, TSR3, GYG2, LETM1, DBR1, MPP3, EIF5A, AJAP1, KIF14, ACTN2,
PVR, PRKCI, SQSTM1, BTF3, SPDL1, NRIP3, ADCK2, ASB1, DTX2, CD68, IGF2R, ASGR2, EPOR, AGTR1, ANAPC5, CCL22, CAPZA1, DSCR4, COPB2, DEGS1, CLEC7A, FLAD1, ASF1A, SNHG20, HMG20B,
STAT5B, EED, CCL5, FMO2, KAZN, CASP10, CACNA2D1, OXCT1, APOC4, ITGA2B, FUBP1

Gene set: CPC005 A549 6H-cercosporin-10.0
